pparg_21068720_macrophage_c57bl6_lof_mouse_gpl1261_gds4370
Mus musculus (genes given as human orthologs), Harmonizome dataset GEO Signatures of Differentially Expressed Genes for Transcription Factor Perturbations

Study: GDS4370
Link: http://www.ncbi.nlm.nih.gov/geo/query/acc.cgi?acc=GDS4370
Set type: transcription factor perturbation
Association: gene-transcription factor associations by differential expression of gene following perturbation of transcription factor
Measurement: gene expression by microarray

Increased expression (209):
IHH, MOB2, MSL3, CLEC4C, IKZF5, SEC22C, LYPD6, DTWD1, MORF4L2, NDUFA12, DZIP3, NUCKS1, PITRM1, PRPF19, ELAC2, RPF2, NPAS2, TGM2, ARRB1, PRADC1, MIER3, JADE1, GALNT11, CKAP2, ZXDB,
CNOT10, BCL10, ANAPC5, PGK1, ANKRD22, OPA3, CCT3, AK7, CWF19L1, TBC1D24, EIF3A, GRK6, MAPK14, UNC5B, CIMAP1B, EEIG1, FASTKD4, MMD, GNS, RPN1, SEC61G, NOXO1, NAB1, CCAR2, UGGT1,
PPM1A, PVR, MRPS18B, MAP3K4, HSD17B4, PTTG1IP, GLOD4, NUS1, ZNF362, MYBBP1A, SULF2, ALKBH4, NEU1, PKMYT1, RANBP9, RNF168, SUPV3L1, NDUFS8, SNRK, TRIM40, UBE2G1, CAD, SETD1B, NAF1, TPGS2,
AEBP2, NIP7, RWDD3, DDX21, ZC3H4, MTAP, MRPL22, PA2G4, ABHD14B, METRNL, NDC1, GSPT1, NME2, HELB, PLAA, MED10, CDCA4, RIPK3, RRP1B, SIRT2, TMEM65, SMCHD1, GTF2IRD1, SDAD1, UBA6,
PPARA, TOP1MT, SLC30A7, PGP, RPL14, CXCL9, CCL19, MRPL48, COG4, DPCD, SLC6A6, BHMT2, NELFE, ARL13B, ZBTB39, PIGK, NEO1, TRNAU1AP, IL22, PPP1R14B, IGHM, PHB2, PNPLA2, SSH2, METAP2,
GPKOW, PRPS2, CBX5, KLHL9, FBXW8, DPP9, PRRG1, TSPAN17, TMX2, IPO5, ZBTB16, RAN, MTHFD1L, RAD51AP1, COA3, SLFN13, NEDD8, HLA-DMB, MTHFD2L, SYNCRIP, C1QBP, TTK, ZDHHC21, NR2C2, RBM14,
DDI2, MAB21L4, RWDD4, SCIN, SLC30A10, OST4, TIMM13, CTSS, ATP2B1, NDFIP2, SNRPE, RIOK2, NSMCE1, RPA3, ERH, PELP1, SOCS3, GGACT, FAM76B, NCK1, ANG, THOC7, PNPT1, INTS2, TTC1,
H2BC9, NUP85, PPHLN1, ENTPD5, MIGA2, MRPS12, STING1, PTGES3, ADI1, TICRR, TMEM185B, ANKHD1, TOB2, MYL7, KDM6B, GPX2, GCLM, TMEM106B, CEP83, MRPL13, SNAPIN, TOMM20, ARL1, PGD, GUSB,
TRIL, COMMD10, FGD6, ATP5IF1, EIF3I, SECTM1, RAD54L, CMC2, HSPE1

Decreased expression (192):
TRIM15, CORO1A, ARHGAP6, TLE5, SMC2, SIRPB1, PLK1, YBX1, MTMR10, RHBDL2, FANCB, MRPL54, GUF1, MTREX, NFKBIA, SSBP1, NOC4L, MAU2, HCCS, ATP1A2, GINS2, ACAA2, BCHE, BZW1, PM20D2,
PSIP1, ALKBH6, TARS1, ACOT2, RND2, TTC14, BTBD7, RNASEH2A, WIPF2, CCNB1, GHR, EIF2S1, DSG2, SERINC3, KLHL12, FABP4, SNRNP27, FDX1, H2BC4, CCT6A, SSR3, CAPG, PGS1, RNF13, PML,
RBBP7, MARCHF3, JADE2, GFM1, MGAT3, ZNF593, IFIT2, CYBB, SNRPD2, MBD5, VPS52, ARAP2, RHOB, USP36, FAM3C, MAP1S, TOP2A, HYCC2, DEPDC1, CDIP1, EEF1D, ORMDL1, FAM217B, PHB1, SCGN,
PDZD8, TBL1XR1, GAS5, MCM6, ELAVL1, FBXL3, SLC39A10, HIPK2, ASXL1, GFPT1, BOLA3, VAV1, PIGO, SOCS2, CACNA2D1, DKC1, LY86, GPM6A, RRM2, RFC5, ZFR, GTPBP3, TAF15, MNDA, SLC25A32,
ZNF616, IL13RA1, ALG3, DCLK3, LGMN, TPPP, IFIH1, SACK1D, DALRD3, MAGOHB, MRPS17, SHPRH, PINK1, EOGT, PYHIN1, CHEK1, LBP, RCOR3, BAMBI, YIPF5, ANP32A, TCF12, FUT8, MMRN2, SNX11,
SECISBP2L, STEAP2, LIG4, TRIM37, TMPO, ATAD3A, FBXW11, MTDH, CNOT11, RNASEL, RORC, EHHADH, L3MBTL3, SLC25A24, ECD, RELCH, ERGIC3, KIF20B, SEPTIN6, E2F8, GALNT15, NDUFB6, MARCHF5, ACVR2A, APEX1,
RPL24, GRWD1, PPL, MFSD2A, SRSF1, PPARGC1A, GNL3, ELMOD3, MKRN1, PIK3IP1, FMO5, ZNF467, COMT, FTSJ3, VEGFB, ATP10B, SLC5A9, RCC2, MCM2, ANK3, PYCR2, DCK, UMPS, PRKCZ, FAHD2A,
DIS3, SRM, DNAJC16, RNF213, MSR1, SRC, ZXDA, GFER, SMARCA2, QARS, MAPK8, IARS1, CTSO, FGF1, L3HYPDH, SRSF6, MXI1
